ZEBULARINE
Homo sapiens, PTMsigDB

Category: sites that change under a drug in P100 assays

Proteins with sites that go up (55):
- CDK3 (cyclin dependent kinase 3): Y15 up
- TLE1 (TLE family member 1, transcriptional corepressor): S286 up
- RPS6 (ribosomal protein S6): S240 up
- EMD (emerin): S171 up
- AKAP13 (A-kinase anchoring protein 13): S1929 up
- FAM111A (FAM111 trypsin like peptidase A): S62 up
- CARHSP1 (calcium regulated heat stable protein 1): S30 up
- PPP1CB (protein phosphatase 1 catalytic subunit beta): T316 up
- UIMC1 (ubiquitin interaction motif containing 1): S653 up
- STK10 (serine/threonine kinase 10): T952 up
- MTUS1 (microtubule associated scaffold protein 1): S1245 up
- SERBP1 (SERPINE1 mRNA binding protein 1): S330 up
- PUM1 (pumilio RNA binding family member 1): S209 up
- ZNF638 (zinc finger protein 638): S605 up
- RBM10 (RNA binding motif protein 10): S718 up
- RBBP5 (RB binding protein 5, histone lysine methyltransferase complex subunit): S497 up
- NCOR2 (nuclear receptor corepressor 2): S67 up
- RIPOR1 (RHO family interacting cell polarization regulator 1): S401 up
- TK1 (thymidine kinase 1): S13 up
- LMNB1 (lamin B1): S391 up; S393 up
- SF3B1 (splicing factor 3b subunit 1): T227 up
- PCM1 (pericentriolar material 1): S93 up
- BCL2L12 (BCL2 like 12): S242 up
- SIPA1L1 (signal induced proliferation associated 1 like 1): S1127 up
- SRSF11 (serine and arginine rich splicing factor 11): S207 up
- OSBPL3 (oxysterol binding protein like 3): S16 up
- ARMC1 (armadillo repeat containing 1): S260 up
- CACTIN (cactin, spliceosome C complex subunit): S73 up
- RBM33 (RNA binding motif protein 33): S41 up
- THRAP3 (thyroid hormone receptor associated protein 3): S248 up
- EIF4G1 (eukaryotic translation initiation factor 4 gamma 1): S1092 up
- C11orf58 (chromosome 11 open reading frame 58): S17 up
- ATRX (ATRX chromatin remodeler): S731 up
- UMPS (uridine monophosphate synthetase): S214 up
- CDK1 (cyclin dependent kinase 1): Y15 up
- UBL7 (ubiquitin like 7): S230 up
- ADD3 (adducin 3): S681 up
- MARK3 (microtubule affinity regulating kinase 3): S419 up
- VIM (vimentin): S430 up
- RAP1GAP2 (RAP1 GTPase activating protein 2): S507 up
- LDB1 (LIM domain binding 1): S302 up
- PTPN12 (protein tyrosine phosphatase non-receptor type 12): S435 up
- PARVA (parvin alpha): S14 up
- RBM15B (RNA binding motif protein 15B): S562 up
- IWS1 (interacts with SUPT6H, CTD assembly factor 1): S720 up
- SMG7 (SMG7 nonsense mediated mRNA decay factor): S781 up
- A9Z1X7: S778 up
- GLI2 (GLI family zinc finger 2): S970 up
- TOP2B (DNA topoisomerase II beta): S1581 up
- NCAPD2 (non-SMC condensin I complex subunit D2): S1315 up
- CDK2 (cyclin dependent kinase 2): Y15 up
- ATAD2 (ATPase family AAA domain containing 2): S41 up
- NPM1 (nucleophosmin 1): T199 up
- PCYT1A (phosphate cytidylyltransferase 1A, choline): S329 up
- PDCD11 (programmed cell death 11): S1360 up

Proteins with sites that go down (69):
- ZC3HC1 (zinc finger C3HC-type containing 1): S370 down
- AP3D1 (adaptor related protein complex 3 subunit delta 1): S9 down
- MLF2 (myeloid leukemia factor 2): S238 down
- ABI1 (abl interactor 1): S225 down
- MAP4 (microtubule associated protein 4): S1010 down
- RPAIN (RPA interacting protein): S7 down
- HSF1 (heat shock transcription factor 1): S363 down
- MACF1 (microtubule actin crosslinking factor 1): S1367 down
- OSBPL5 (oxysterol binding protein like 5): S747 down
- SH3RF3 (SH3 domain containing ring finger 3): S381 down
- SETD2 (SET domain containing 2, histone lysine methyltransferase): T2056 down
- MICAL3 (microtubule associated monooxygenase, calponin and LIM domain containing 3): S1649 down
- PDHA1 (pyruvate dehydrogenase E1 subunit alpha 1): S293 down
- MAF1 (MAF1 negative regulator of RNA polymerase III): S75 down
- EIF4ENIF1 (eukaryotic translation initiation factor 4E nuclear import factor 1): S670 down
- RUNX1 (RUNX family transcription factor 1): S212 down
- EIF3F (eukaryotic translation initiation factor 3 subunit F): S258 down
- ITGB4 (integrin subunit beta 4): S1518 down
- EIF3B (eukaryotic translation initiation factor 3 subunit B): S119 down
- UBE2O (ubiquitin conjugating enzyme E2 O): S401 down
- USP20 (ubiquitin specific peptidase 20): S413 down
- GFPT1 (glutamine--fructose-6-phosphate transaminase 1): S261 down
- UBAP2L (ubiquitin associated protein 2 like): S609 down
- RBMX (RNA binding motif protein X-linked): S352 down
- ZNF185 (zinc finger protein 185 with LIM domain): S64 down
- MAP3K20 (mitogen-activated protein kinase kinase kinase 20): S727 down
- CCDC8 (coiled-coil domain containing 8 subunit of 3M complex): S142 down
- AKIRIN2 (akirin 2): S21 down
- RSF1 (remodeling and spacing factor 1): S570 down
- NFRKB (nuclear factor related to kappaB binding protein): S298 down
- HSP90AB1 (heat shock protein 90 alpha family class B member 1): S255 down
- CTNND1 (catenin delta 1): S320 down
- CNOT12 (CCR4-NOT transcription complex subunit 12): S1385 down
- TP53BP1 (tumor protein p53 binding protein 1): S1362 down
- LMNA (lamin A/C): S22 down
- CEP131 (centrosomal protein 131): S78 down
- PIMREG (PICALM interacting mitotic regulator): S129 down
- PKP3 (plakophilin 3): S95 down
- SRRM1 (serine and arginine repetitive matrix 1): S874 down
- CCNT2 (cyclin T2): S480 down
- ARHGAP17 (Rho GTPase activating protein 17): S484 down
- RICTOR (RPTOR independent companion of MTOR complex 2): S1302 down
- PHF6 (PHD finger protein 6): S155 down
- CRTC3 (CREB regulated transcription coactivator 3): S62 down
- WASL (WASP like actin nucleation promoting factor): S430 down
- SIPA1 (signal-induced proliferation-associated 1): S67 down
- TMEM201 (transmembrane protein 201): S454 down
- HIRIP3 (HIRA interacting protein 3): S227 down
- USP54 (ubiquitin specific peptidase 54): S1163 down
- EHBP1 (EH domain binding protein 1): S1058 down
- RBM12B (RNA binding motif protein 12B): S254 down
- HNRNPU (heterogeneous nuclear ribonucleoprotein U): S4 down
- SEC61B (SEC61 translocon subunit beta): S17 down
- UBTF (upstream binding transcription factor): S389 down
- PABIR2 (PABIR family member 2): S25 down
- CBFB (core-binding factor subunit beta): S173 down
- BRD4 (bromodomain containing 4): S1051 down
- TANC1 (tetratricopeptide repeat, ankyrin repeat and coiled-coil containing 1): S1503 down
- CSPP1 (centrosome and spindle pole associated protein 1): S459 down
- ACIN1 (apoptotic chromatin condensation inducer 1): S729 down
- AHNAK (AHNAK nucleoprotein): S177 down
- LIMA1 (LIM domain and actin binding 1): S15 down
- TNS3 (tensin 3): T632 down
- SLC20A2 (solute carrier family 20 member 2): S324 down
- DNMT1 (DNA methyltransferase 1): S1105 down
- GREB1 (growth regulating estrogen receptor binding 1): S1193 down
- CHEK2 (checkpoint kinase 2): S260 down
- HUWE1 (HECT, UBA and WWE domain containing E3 ubiquitin protein ligase 1): S1084 down
- RALGPS2 (Ral GEF with PH domain and SH3 binding motif 2): S343 down

Proteins with sites that go both ways (3):
- SRRM2 (serine/arginine repetitive matrix 2): S2702 up; S1857 down; T983 down; T2289 up
- TMPO (thymopoietin): T208 down; S351 up
- ZC3H18 (zinc finger CCCH-type containing 18): S534 down; S868 up
